Gene list: CMAP-CRCGN-CB7950998
Species: Homo sapiens
Database: Enrichr library LINCS L1000 Chem Pert Consensus Sigs
Set type: genes differentially expressed after treatment with a drug or compound
Resource: https://maayanlab.cloud/sigcom-lincs/#/Download

Up-regulated or higher (248):
ABCA8, ABHD3, ACAA2, ACKR3, ACTA1, ACTC1, ADAMDEC1, ADCY2, ADH1C, ADIRF, AGPAT2, AGTR1, AK1, AKR1B10, AKR1C1, AKR1C2, AKR1C3, ANGPTL2, ANK2, AOC1, APOD, AQP1, AQP8, ASCL1, ASS1,
ATF3, ATF4, ATP2A3, BMP2, BTG1, C1QA, CA2, CA4, CALML3, CCN3, CCR7, CD79A, CDC20, CDCA4, CDH17, CDHR5, CDO1, CEACAM5, CEACAM6, CEACAM7, CHGA, CHGB, CHMP1B, CLC, CLCA1,
CLCA4, CLIC4, CLTB, COL2A1, COL3A1, COMP, CORO1A, CPA3, CPE, CRABP1, CREB3L1, CRISP3, CRYAB, CTSE, CXCL10, CXCL12, CXCL13, CXCL14, CYP2C9, CYTIP, CYTL1, DDIT3, DDR2, DDX3Y, DLX2,
DNAJB6, DNASE1L3, DPT, DSG3, DUSP5, EIF1AY, ELN, EN1, ENPP1, EPHA3, EPS8L3, FABP1, FABP5, FCGBP, FOXG1, FRZB, FST, GATM, GCG, GEM, GGH, GOLIM4, GPA33, GPC4, GPM6B,
GPX2, GRN, GUCA2A, HEPH, HES1, HMGCS2, HNMT, HSD17B2, HSPA2, HSPA6, HSPB8, ID1, IFI27, IFI35, IFI44, IFI44L, IFIT1, IFITM1, INHBB, INSM1, ISG15, ITGB4, JAM2, JCHAIN, KDM5D,
KLF13, KLF4, KLF5, KLF9, KRT14, KRT16, KRT20, KRT23, KRT5, KRT6A, KRT6B, LGALS4, LPL, LTF, LUM, MAB21L2, MAP7, MARCKS, MB, MEP1A, MS4A1, MS4A12, MUC2, MUC5B, MXRA5,
MYBPC1, MYL1, MYO1A, NES, NFATC3, NIT1, NOTCH1, NRCAM, NTRK2, OASL, OLFML2A, OLFML2B, PAX5, PCSK1, PDE4DIP, PDGFD, PDLIM1, PIGR, PKP1, PLA2G2A, PLPP3, PLVAP, POPDC3, POSTN, PPIF,
PPP1R3C, PRTN3, PTN, PTPRN2, QTRT1, REG3A, RGS16, RGS2, RGS3, RHOBTB3, RPA3, RPS4Y1, RTN2, S100A14, S100A6, S100A9, S100P, SCRG1, SELENBP1, SELENOP, SERPINB5, SERPINF1, SFN, SI, SIK1,
SIX2, SLC16A1, SLC26A3, SLC2A1, SLC39A14, SLCO2A1, SLN, SOX9, SPINK1, SPINK4, SPINK5, SPRR1A, SPRR1B, SPRY2, SRC, SST, STAB1, STC2, STMN2, SYNM, TAGLN, TCN1, TENT4A, TENT5A, TFF3,
TGFB3, TGFBI, THBD, TIMM22, TMEM176A, TMEM176B, TNFAIP6, TNFRSF17, TOB1, TOX, TPBG, TPSAB1, TPSB2, TTN, TWIST1, TXNDC9, UGT2B15, UGT2B17, VCAM1, XYLT1, ZG16, ZIC1, ZNF423

Down-regulated or lower (247):
CFI, UCHL1, APMAP, DENND5A, EPN2, CES1, MAGEA3, SCD, ARG2, KRT18, UBE2E3, VAMP7, EPPK1, HMGCS1, LPXN, ZNF185, FAM111A, SHTN1, PRPF4, KAZN, CD9, ANP32A, MAGEA6, C7, MKI67,
AP2M1, OPN3, CRIP1, CRYBG1, STMN1, ELK3, SPINT2, FLRT3, DHRS2, COBL, ASRGL1, PRKAR2B, CBFB, EMP3, MMD, PTDSS1, FN1, ADD3, CDH3, CDC16, EPS8, DHTKD1, PRKCA, GANAB, BPHL,
TRIP12, TYRO3, GDF15, ALCAM, UPF3A, SMYD3, TOP2B, PTGER3, EXOSC4, JAK1, DDHD2, APLP2, IL6ST, TBL1XR1, TACSTD2, M6PR, MFSD1, GPX1, CLSTN1, DHCR24, LIMS1, TMEM123, ARHGAP29, DMXL2, CYFIP2,
NOTCH2, TUBB6, PCTP, PARP4, TPM4, TFRC, CA12, AKAP12, EIF5A, MTMR1, SORD, GOLGA8A, DEGS1, WT1, CMTM6, ERLIN1, SHCBP1, FOLR1, SCML1, ABCC4, PIEZO1, RIPK4, TBC1D4, RHOB, PDGFC,
GSDME, ADAMTS1, RDH11, NT5E, MAPKAPK3, WFDC2, ELOVL2, RPA1, ALDH1A2, THAP11, YME1L1, MFSD12, ORM1, ANO1, APBB2, SACM1L, RNF130, LZTS3, MICB, ATP6V1B1, TUBA1A, NRGN, GRAMD1C, CD81, F2RL1,
CETN2, BCL2L1, ADCY1, TBC1D9, SERPINA5, ITGAE, TSPYL5, TM7SF2, FBXO21, ESR1, TRIM38, MBNL1, ARHGAP6, NME4, CALM3, PLOD1, APOC1, SEMA3C, UBP1, PLA2G15, CYFIP1, OSBPL9, API5, MAP2K1, SCNN1A,
PLEKHB2, REXO2, NTAN1, AKAP11, CST6, CHSY1, SMC1A, TEX2, KANK2, LYPD1, GALNT11, FXYD2, TFPI2, TGM2, MMP7, RARRES1, GSPT1, CTNNB1, MTUS1, GREB1, KLHL2, IDH1, CUL4B, GLB1, MICA,
ACAD8, RNH1, ACSL1, MBOAT7, STEAP1, AGPAT1, ESYT1, OSBPL8, FLNA, AFF1, ATRN, RBP1, CPM, MAGED1, RAB3B, HOMER2, ADAM9, SOAT1, MSMO1, SNX10, CAV2, FNBP1, IARS2, MECOM, KCTD12,
PRAME, GNPTAB, ATP2B4, ITGA5, PLIN3, YEATS2, ARID1A, PUDP, GLIPR1, TMX4, FBXO28, SERPINB6, TKT, NCALD, SERINC5, MSLN, TM9SF2, STIMATE, ZW10, ZMAT3, NSDHL, ACO1, MYH10, ZDHHC7, MYO5A,
PALLD, LEF1, PNMA8A, SMURF2, ARHGEF3, LDHB, PRKD1, ATP6V1D, ARL6IP5, SEC23A, SFRP1, EMX2, OSBPL11, CLEC11A, RAB5IF, PSMD2, CTSB, TBC1D9B, CD46, PLEKHA1, FKBP1A, ALB
